Organism: Homo sapiens
Source: Harmonizome dataset LINCS L1000 CMAP Chemical Perturbation Consensus Signatures
Set type: small molecule perturbation
Association: gene-small molecule associations by differential expression of gene following small molecule perturbation
Measurement: gene expression by L1000 assay

Increased expression (1):
CASP10

Decreased expression (1):
- EPHB2 (EPH receptor B2)

Gene set: SA-1457458
